Up-regulated Soluble Proteins In Cerebral Cortex Of 8 Wk R6/2 Mice PXD004973
Homo sapiens, Enrichr library HDSigDB Human 2021

Set type: gene signatures collected for Huntington's disease research
Resource: https://www.hdinhd.org/

Genes (793):
AAAS ABCA1 ABCB7 ABCC8 ABCF2 ABCF2-H2BK1 ABHD14B ABL2 ACAD8 ACLY ACO2 ACSL1 ACSL3 ACSL4 ACTR6 ADAM22 ADAT1 ADGRB3 AEBP2 AFG1L AFG2A AGTPBP1 AIG1 AKR1B10 AKR1B15
ALAD ALDH18A1 ALDH2 ALDH3A2 ALKBH4 ALOX5AP ALS2 AMFR AMMECR1 ANAPC1 ANK2 ANK3 ANKRD28 ANKS1B ANKS3 ANO10 ANPEP ANTXR2 AP3D1 APBA3 APEX1 ARF6 ARHGAP21 ARHGAP39 ARHGEF12
ARID3A ARL2BP ARMCX1 ASB13 ASB3 ASF1B ASNS ATAD5 ATE1 ATG2B ATP5ME ATP5MJ ATRX B3GALT5 B4GALT4 BABAM2 BAIAP2 BAIAP3 BCAS3 BIRC6 BMP4 C3 CA1 CA13 CA2
CA4 CAB39L CABLES2 CACTIN CAD CALY CAMK1D CAMK2N2 CAND1 CASTOR1 CASTOR2 CASTOR3P CBX3 CCAR2 CCT3 CD164 CD274 CD302 CD86 CDC20 CDC37L1 CDC45 CDH22 CDK16 CDK20
CDS1 CELF2 CENPH CEP112 CEP89 CFAP45 CFAP97D1 CHAF1A CHAF1B CHIC2 CHRNA2 CHRNA4 CHRNA6 CHST1 CLASP1 CLEC10A CLEC7A CLIP3 CMPK1 CMTM7 CMTR1 CNTN4 CNTNAP5 COA5 COMMD9
COMP COPS5 COQ10A COQ8A COQ9 CORO2A CORO2B COX5B CP CPNE7 CRAT CREG1 CRTC3 CSAD CSK CSNK1A1 CSNK1G3 CTBP2 CTNNBL1 CWF19L1 CX3CR1 CYB5R1 CYP20A1 CYP2D6 CYP2D7
CYP2S1 CYP4V2 CYRIB DAZAP2 DBN1 DBT DCAF11 DCAF17 DCAF7 DCAKD DCPH1 DCX DDB1 DDI2 DEAF1 DECR1 DENND10 DENND10P1 DENND6B DET1 DGKE DGKI DGUOK DHRS1 DHRS4
DHRS4L1 DHRS4L2 DHRS7 DHX15 DHX33 DHX34 DIAPH3 DLAT DLD DLGAP1 DLGAP2 DMAC2L DMGDH DNAAF1 DNAJB7 DNAL1 DNM2 DNM3 DPF1 DRAM1 DRG2 DSP DST DSTN DTWD1
EBAG9 ECI2 EFEMP2 EFHD1 ELAVL3 ELF2 ELOVL7 ELP4 ELP6 EMC3 EMX1 ENPP2 EPB41L3 EPN3 ERMP1 EVI5 EXO5 EXOC2 FADS2 FAH FAHD1 FAM107B FAM114A2 FAM171A1 FAM81A
FBP1 FBP2 FBXL6 FBXO25 FBXW4 FCHO2 FGF1 FH FHIP2A FKTN FLOT1 FMO1 FOXP4 FRAT1 FRAT2 FRMD6 FSIP1 FSTL5 FUOM FXN FZD1 G6PD GABRD GABRG1 GABRG2
GAPVD1 GARRE1 GATD1 GBGT1 GBP4 GBP7 GCLC GCN1 GDAP1L1 GDPD2 GFM1 GFOD1 GK2 GLCCI1 GLO1 GLRX GON4L GPD1 GPR155 GPR75-ASB3 GRAMD1B GRIA3 GRIA4 GRIK2 GSTA1
GSTA2 GSTA3 GSTA5 GSTM1 GSTM2 GSTM5 GSTZ1 GTF2A1 GTF2E1 GTF2H3 GYG1 GYS1 HARS1 HBE1 HCN2 HDHD3 HEATR3 HIC2 HIPK3 HIVEP2 HMGCS2 HNRNPA0 HNRNPLL HPRT1 HRG
HS6ST2 HSDL1 HSPA12A HSPA12B HSPA2 HSPB1 IFT43 IFT46 IGBP1 IGBP1C IGFBP7 IL6ST ING1 INIP INPP4A INTS10 INTS7 IQCB1 ITGAV ITGB1 ITSN1 ITSN2 KARS1 KATNAL2 KCND1
KCNIP3 KCNJ10 KCNMA1 KCTD4 KCTD6 KHK KIF2B KIF9 KLF13 KLHL35 KLKB1 KNOP1 KRT81 KRT83 KRT86 KYAT1 L2HGDH LAMP2 LAT2 LDB3 LDHA LGALSL LGI1 LONRF3 LOXL3
LRATD1 LRBA LRRC46 LRRC57 LRRC8D LSM4 LY6G6E LYNX1 LYNX1-SLURP2 LYST MACF1 MAD2L1BP MAFK MAGEH1 MAML2 MAOA MAOB MAP2K7 MAP3K1 MAP3K4 MAPK15 MAPK8IP3 MAPKAPK5 MARCHF7 MARCHF8
MARK4 MARS2 MCEMP1 MDH2 ME2 MECR METTL3 MFSD2A MGME1 MICAL3 MINK1 MLEC MLF1 MLLT3 MMACHC MOB3A MOSPD2 MPC2 MPDU1 MPLKIP MRE11 MRNIP MRPL13 MRPL16 MRPL21
MRPL41 MRPL55 MRPS10 MS4A7 MT-ATP8 MT-CO2 MTARC2 MTCH1 MTCH2 MVB12A MYO1D MYOM1 NAA16 NAA35 NANS NBEA NDUFAF4 NECAB3 NEDD4 NEMF NGB NHSL3 NIPA2 NIPAL1 NPEPL1
NRBP2 NSFL1C NUCB2 NUDT16 NUDT22 NUP160 NUP54 NXT1 ODF2 OGA OLA1 OLIG1 OLR1 OSBPL10 OSBPL11 OSBPL3 OSBPL8 OSCP1 OSTF1 OTOF OTUD1 PABPC1 PABPC3 PACC1 PADI4
PAK2 PALLD PAN2 PARD6G PARL PCBP3 PCIF1 PCM1 PCMTD1 PDK1 PDPK1 PDPK2P PDPR PEF1 PET117 PFN1 PGAP1 PGP PHF5A PHKA1 PHKB PHOSPHO2 PI4K2A PIK3C3 PIK3R1
PINX1 PITPNM2 PLCL1 PLEKHA3 PLEKHA7 PLOD1 PLPP2 PLXDC1 PMEPA1 PMM2 PNP POLD4 POLR1D POLR3B PON1 PPFIA1 PPIL2 PPP2R5C PRCC PRDX3 PRDX5 PRDX6 PREPL PRKN PRMT1
PRMT8 PROSER1 PRPF31 PRPF8 PRPSAP2 PRR15 PRRC2C PSMA6 PSMC5 PSMD11 PSMD8 PSME3 PSMG1 PTK2B PTPMT1 PTPRF PTPRN2 PTPRT QARS1 QSER1 RAB23 RAB26 RAB27A RAB27B RAB33A
RAB36 RAB5A RABGGTA RAD1 RAD18 RAD9A RANBP3 RANBP6 RANGAP1 RAP2B RAPGEF3 RAPGEF4 RARRES2 RARS1 RASA3 RASGEF1B RASGEF1C RBMX RBMXL2 RBP2 REEP1 RETREG2 RGL1 RHEBL1 RHOH
RHOJ RHOT1 RIC8A RIT2 RITA1 RNASEL RNF187 RNFT1 ROPN1L RP2 RPAIN RPL23 RPL28 RPL31 RPL38 RPLP1 RPS10 RPS16 RPS2 RPS23 RPS3 RPS7 RRP8 RSRC1 RTP4
RUFY2 RUNDC1 RUNX1 RUVBL1 RXRB S100A14 SACK1D SACS SAR1A SCFD1 SCG2 SCYL2 SDE2 SDR39U1 SEC23A SEC23B SEC31A SEPTIN9 SERAC1 SERPINB3 SERPINB4 SERPINB9 SERPINE2 SESTD1 SGCD
SGMS2 SH3BGRL2 SH3BP1 SH3BP5 SH3GL2 SHISA5 SIK3 SLC12A4 SLC12A9 SLC22A4 SLC22A5 SLC25A14 SLC25A19 SLC25A25 SLC25A3 SLC27A1 SLC2A5 SLC30A3 SLC35B1 SLC35B2 SLC40A1 SLC4A7 SLC6A3 SLCO1A2 SLFN12
SLFN12L SLITRK1 SLURP2 SMAD2 SMAD9 SMARCB1 SMCR8 SMG6 SMPX SMS SNPH SNRPB SNRPD3 SNRPN SNURF SNX1 SNX14 SNX33 SORL1 SPAG6 SPATC1L SPHKAP SPPL3 SQOR SREBF1
SRP14 SRP19 SRSF10 SSB SSR1 ST3GAL5 ST6GALNAC4 STAG1 STAT1 STAU1 STK32B STK39 STXBP3 SUCLG2 SUN1 SYMPK SYN2 SYNGR3 SYNJ2 SYT10 SYT11 SYT9 TACC3 TANC2 TAS2R4
TBC1D25 TBL3 TBP TBPL2 TCP1 TEKT1 TEKT3 TENM4 TFRC TGM2 THEM4 THOC1 TIMM44 TIMM50 TLR2 TLR6 TMEM176A TMEM179B TMEM50A TMEM62 TMOD2 TMTC1 TOB2 TOM1L2 TOMM34
TPMT TRAPPC5 TRAPPC9 TRIL TRIM27 TRIP12 TRMT6 TRNT1 TRPC5 TRRAP TSC1 TSC22D3 TSR2 TTBK1 TTC32 TTC38 TTC39C TTC8 TTC9B TUBGCP5 TWSG1 TXNDC17 TXNRD1 U2AF1 U2AF1L4
UBA6 UBAC1 UBE2J1 UBE2O UBL3 UBTD2 UBXN7 UCHL5 UFM1 UFSP2 UGGT2 ULK2 UMPS UPF1 UQCR11 UROD USP11 USP14 USP4 USP46 USP47 USP7 VAT1 VDAC2 VEZF1
VGLL4 VIPAS39 VPS13A VPS33B VPS35 VPS35L VTA1 WARS2 WASHC4 WASHC5 WBP2 WDR53 WDR70 WDR91 WDSUB1 WNK1 WNK4 WRAP73 WWTR1 XPNPEP1 XPOT YAE1 YARS2 YME1L1 YPEL1
YRDC YTHDC2 YY1AP1 ZBED3 ZBTB22 ZBTB32 ZCCHC10 ZCCHC12 ZCCHC18 ZCRB1 ZMAT4 ZNF263 ZNF414 ZNF483 ZNF580 ZNF593 ZNF654 ZNF706
